Organism: Homo sapiens
Source: CM4AI KOLF21J CRISPRi Gene Perturbation Atlas, Harmonizome

Up-regulated genes (251):
A1CF, ABCC11, ADRA1D, AGBL4, ANGPTL8, ANO3, AOAH, APOB, ARHGAP20, ARHGEF25, ARL9, ARMC7, ASB11, ASDURF, ATOH8, ATP2B3, BATF2, BCL2L10, BICC1, BMPER, BTBD19, BTG4, C14orf39, C22orf23, C5AR1,
C6orf118, CA12, CACNA1I, CAPS, CARD6, CASC3, CATSPERT, CBARP, CCDC60, CCND3, CCR3, CD52, CD6, CDH22, CEACAM16, CELSR2, CES3, CHD4, CLEC7A, CLIC5, CPLX4, CPZ, CREG2, CRYBG1, CTAGE9,
CTSO, CYBB, CYP2E1, DCLK3, DGKQ, DNAJC1, DYTN, EHD2, EPB41L2, EPHB3, EPOP, EZR, FADS1, FAM167B, FCHSD1, FCN3, FCRLB, FIBCD1, GAB1, GALNTL6, GATA3, GCNT3, GCOM1, GDPD3, GET4,
GFUS, GFY, GH2, GJA5, GJB1, GJD2, GNRH1, GPAT2, GRK7, GUCY1A2, H2BK1, H4C12, HAL, HAO2, HBQ1, HERC2, HES5, HPCA, ICAM4, IL15, IL19, IL36R, IMMT, ITGA7, KCNH3,
KCNK7, KCTD21, KIF25, KIRREL2, KLHL35, KLHL6, KRT27, LOC114841035, LY6G5C, LY6G6C, LY6G6D, LYNX1, MAP10, MDGA1, MEI1, MEIG1, MEIS2, MOBP, MOG, MPIG6B, MYOZ2, NAP1L5, NAPSA, NECTIN4, NFE2L3,
NFU1, NGB, NHLH2, NPY2R, NRG2, NWD1, OLFML2B, OPN5, OR10A2, OR3A1, OR52N1, OR52N2, OR7C1, OVCH2, P2RY8, PADI6, PARP15, PARP9, PCDHGB4, PCDHGC3, PELI3, PF4, PGA5, PHACTR2, PIK3C2G,
PLA2G12B, PLA2G2A, PLAC8L1, PLCD4, PLEKHG4, PLPPR4, PMP2, PODNL1, POLR2J2, PRB3, PRDM1, PRDM12, PRPH, PRR7, PRSS33, PSD2, PTGER1, PTPRK, PXMP4, PYDC1, RAB1A, RAD21L1, RASGRP1, RBM24, RDH16,
RHCE, RHEB, RIBC2, ROPN1L, RPS18, RUMY1, SANBR, SAXO4, SBSN, SCN3A, SCN3B, SELPLG, SERPINB3, SERPINE1, SERTM1, SESN1, SFTA2, SGK2, SH2D4B, SHC4, SIAH3, SIGLEC1, SLC16A6, SLC17A8, SLC22A1,
SLC22A25, SLC4A9, SLC9A4, SMC5, SMIM43, SPAG5, SPATS1, SPMIP10, SPOCD1, SPRING1, ST8SIA2, STK35, STRC, STX11, SULT1A3, SYCE3, TAS2R13, TEX101, TEX55, TFAP4, THRSP, TICAM1, TLDC2, TMEM119, TMEM190,
TMEM229B, TMEM255B, TMIGD2, TNFAIP3, TNFRSF19, TNNI1, TOPAZ1, TSLP, UBE2L3, USF3, VXN, XIAP, YEATS4, ZAN, ZBED5, ZBTB7C, ZC3H11C, ZC3H12D, ZEB2, ZMIZ1, ZNF280B, ZNF396, ZNF404, ZNF492, ZNF541,
ZNF547

Silenced gene: CCDC9B
